# CSNK1E

Organism: Homo sapiens
Source: Enrichr library LINCS L1000 CRISPR KO Consensus Sigs
Set type: genes differentially expressed after knockdown, knockout, mutation or overexpression of the named gene
Resource: https://maayanlab.cloud/sigcom-lincs/#/Download

Up-regulated or higher (237):
ABHD6, ABLIM1, ACE2, ADAM9, AIF1, AKR1B10, ALDH1A1, AMDHD2, ANPEP, ANXA1, ANXA3, AOC1, APOA1, ARF3, ARHGAP29, ARMC8, ATF3, ATP6V1C1, BAG2, BANK1, BEX3, BMPR1B, C1QBP, C1S, C3,
CA2, CALCA, CALD1, CAP2, CASP2, CCDC6, CCDC92, CCT5, CD163, CEACAM8, CFB, CILP, CKS2, CLC, CLIC3, CLU, CNN3, COL4A5, CPPED1, CSF3R, CSNK2B, CTSZ, CXCL1, CXCL10, CXCL11,
CXCL8, CYBRD1, CYP1A1, DENND1A, DENND5A, DLG1, DLK1, DNAJA3, DNAJC6, DSC2, DXO, E2F2, EFR3A, EGLN1, EIF1B, EIF4G1, ELL2, ELOVL5, EMP3, ETFA, FABP4, FABP7, FAM13A, FCER1A, FLOT1,
FNDC3B, FOLR1, FOXF2, FTH1, FYB1, GADD45A, GBP1, GCH1, GCLM, GLIPR1, GLRX2, GNG12, GPR20, GSTA1, GSTM3, HMGN3, HOXB6, HSPA1A, HSPA4L, HSPB1, IARS2, IDH3A, IFI30, IL18, IL1RAP,
IL1RN, IL6ST, IL7R, ILRUN, IRS2, ITGAM, JMJD6, KAT2B, KCNK3, KLK10, KLK11, KLK5, KLK7, KPNB1, KRAS, KRT23, LEPROT, LGALS1, LGALS2, LGALS3BP, LMO3, LRRC8D, LTF, LXN, LY96,
LYN, MALL, MAP7, MARCKS, MBOAT7, MED21, MEIS2, MGAM, MGP, MICAL2, MLLT11, MLLT3, MNDA, MPO, MRPL13, MTCL1, MYL12B, NBPF10, NCK1, NHERF1, NINJ2, NOTCH2, NPC2, NPR3, NPY1R,
NRAS, NUTF2, OAT, PALLD, PARP8, PAX6, PCLAF, PDCD10, PDK4, PEG10, PEG3, PFN1, PGC, PHACTR2, PIK3CB, PKP2, PLA2G2A, PLAAT4, PLAC8, PLEKHF2, PLK2, PLOD2, PLXNC1, PPBP, PPIF,
PPM1A, PRG2, PRKAA1, PRKAR2B, PRKCI, PSMA4, PTX3, RAB29, RAB32, RBM47, REEP5, REG1A, RGCC, RIPK2, RIT1, RNF19B, RPA3, S100A4, SAT1, SCG2, SEC14L1, SHTN1, SLC16A1, SLC2A5, SLC31A2,
SLC38A2, SLC4A4, SLC7A8, SMYD2, SNX3, SOCS1, SORL1, SOX9, SPP1, SRPK2, SSX1, SSX2IP, ST6GALNAC5, STAB1, TFEC, TFPI, TFRC, TGFB1, TIMM22, TM4SF1, TMEM106C, TMEM14A, TMT1A, TNFAIP6, TNFAIP8,
TPD52, TRIM16, TSPAN12, UGT2A3, UGT2B28, VAPA, VAV3, VCAM1, VGLL1, VTCN1, WTAP, ZBTB18

Down-regulated or lower (245):
NUDT11, IFT27, MCAM, CHST15, CD9, ELF3, BIN1, STC1, HAL, GPR153, MPHOSPH8, PLS3, CARD10, LAMP5, METRN, TMC5, MDK, PACSIN2, CDC25B, SSPN, GSTA4, UBE2G2, ID1, MID1, NASP,
POSTN, UBR7, FGFR1, MKNK2, SNU13, EMP2, RBPJ, ITM2A, PER2, LAMC2, ADIRF, HMG20B, PLXNB2, NEBL, ADCY1, FBXW7, PMEPA1, ZMYND8, BAX, MCM5, GZMB, DCHS1, SPON2, SLC27A3, TOX3,
SYT17, HMGB3, SLC39A8, OLFML3, ST13, ATP9A, SALL2, LAMA4, COG7, EXT1, MX1, SEMA5A, PCSK1N, LRP4, KCNN4, EYA1, CD93, FZD10, CTSH, SCNN1A, MYO5C, GINS2, ADSL, EIF3L, TBL1X,
ERG, CEACAM5, OAS1, EIF3D, CELF2, BARD1, MEF2C, AMIGO2, SCGB2A1, JOSD1, COBL, ADO, RUFY2, HLA-DQA1, TCTA, FBP1, RAB25, SIGIRR, EEF1A2, NETO2, ACO2, LDB2, NDRG1, TMSB15A, CD200,
ARMCX5, SCGB2A2, CXCL14, EZR, PLCB1, PXDN, SERPINB9, SFTPA2, ACTA2, IL17RB, ACAD8, FAR2, COLEC12, ID4, POLDIP3, LTBP3, RRP7A, SAMM50, RFC2, SLC2A10, EGR3, TUG1, MLXIP, IGFBP4, CLEC11A,
CXADR, TRAP1, MAGEH1, THBS2, PTK6, NDUFA6, NANOG, PLEKHA5, POU2F1, TMEM184B, AQP1, RPS6KA2, CYFIP2, DHTKD1, LPP, ZNF32, XPO7, PHYH, GDF15, RTCB, FMO2, SMAD1, KDELR3, CRYM, TMX4,
CLDN5, CLDN10, BCR, GGA1, ACTG2, ARFGAP3, CCNF, POLR2F, UQCRC2, EDNRA, TRIM2, LOXL2, TMEM47, DNMT3A, ECM1, GNG4, ISG15, SORBS1, DEFB1, IDH2, CSNK1E, DNTT, YWHAB, LEFTY1, EMX2,
CTDSPL, BAMBI, TST, LGALS3, CXCL12, LMCD1, CBY1, DIAPH2, COL6A1, ZNF185, CD248, MT1E, ABCG1, GPX7, HPGD, LSM7, NUSAP1, NID1, SLC6A14, MIS18A, PTN, GALC, MICAL1, ANK3, CEMIP,
MN1, SRSF6, PCDH9, CDCA4, NDNF, ADGRG2, ARHGAP32, GCAT, ANOS1, GMFG, TFF1, NPIPB3, IFI44L, MAGI2, INPP5F, SDC1, PDZRN3, EGR2, GTPBP1, GPSM2, FERMT1, MPST, IFI16, SLC1A1, TRAF4,
MGLL, SLC25A6, ADGRF5, LMO2, PPP1R3C, ATF5, TUBB2B, PTPN13, COL9A3, COL6A3, GSTT1, DPP8, PAMR1, MLPH, NR4A2, TSPO, DRG1, TGFBR3, TNC, XRCC6
